Organism: Homo sapiens
Source: Enrichr library RNAseq Automatic GEO Signatures Human
Set type: genes differentially expressed between conditions of a GEO RNA-seq study

Up-regulated or higher (250):
FDPS, BRSK2, DST, ALDH16A1, SLC29A2, H2BC5, UCN2, POP1, SLC2A6, ACAT2, H2AC19, PTMS, SLC25A20, ZNF76, ACTL8, ACSL4, ABCC2, GCLC, QRICH2, ACSS2, CLN3, TM7SF2, OMA1, PCYT2, FGFR4,
NOMO3, GTPBP6, MPV17, RPS27L, LBHD1, DHX34, ABCC10, LPIN1, CTSD, ACOT1, AKR1B1, KCNH3, PRKAR1B, NOMO2, HSP90AA1, FAM234A, HSPB8, AP1M2, PRXL2A, BANP, SLX4, MAN1A2, CREB3L3, NOMO1, TMTC1,
LRWD1, NEU1, AKR1C3, CD63, AC002398.9, SRXN1, PMVK, AKR1C2, ALDH3A1, H2AC6, ALDOC, RSU1, CP, KLHL18, ACOT13, DDR1, HMOX1, FGF17, ARHGAP18, SLC25A1, LSS, NRDC, STEAP3, GCNT3, HGD,
SPON2, MPC2, PSD4, TRIM16L, ME1, HEATR3, HEXB, LRRN2, PAPSS2, AL031664.1, FBXW10B, FTL, EBP, MOCS2, SHISA4, SPINK1, MRPL24, UGDH, KRCC1, CDHR5, GSTT2B, TTC13, EME2, PPP1R3F, PINK1,
CHST2, ABHD3, ORMDL2, DGKA, CYB5D2, BEND6, COA6, CERS2, SPPL2A, SIRT2, RP1-34B20.21, FTH1, BCL2L15, ZDHHC11, ACSF2, CDA, ACLY, PLA2G3, EDEM3, FDX2, PLCH2, GLA, PRUNE2, CIC, HEATR5A,
MANF, SLC16A13, ATP6V0E2, CEP170, TMEM150A, POLN, HOXB6, GLMP, PLXNB1, TMEM97, MTHFR, FGF11, DNAH1, TXNRD1, TRIM16, MGST1, HTRA2, CFAP410, PRMT2, GBA1, LBR, SH3YL1, RP11-295K3.1, RAB29, FDFT1,
CCN3, RUFY1, GCLM, DHCR24, HMGCR, CYP51A1, LRP4, SPSB1, RHBDD3, NSDHL, DHCR7, H2BC9, HES6, TUBA1A, SC5D, NQO1, TSLIG3A, PHF1, TEX264, ABCC3, PYM1, CLCN5, VDAC3, HGSNAT, ERG28,
IDI1, LIPA, NFYA, COMT, SQLE, MYO16, SPSB2, PAFAH1B3, INAVA, ATP7A, SERINC5, DBI, UQCC3, PSCA, AC240274.1, NLRP1, SNAI3, SEL1L3, ARL3, ZHX3, SAMHD1, RDH10, NOTCH3, MAN1B1, MVD,
PIR, SQSTM1, ZNF862, KCNK3, G6PD, SERPINH1, MVK, BICDL1, GREB1, DSTN, NTAN1, PCYOX1, DDAH2, PRDX1, PFKFB4, OSGIN1, SLC7A11, CMBL, FASN, CMTM6, SLC26A11, EPHX1, CACNB1, TXN, HTATIP2,
PGD, GSTM3, DYNLT2B, PFN2, CSTB, RP11-443P15.2, GCGR, CCDC92, DPEP1, SAFB2, ERVV-2, ANXA4, NPM2, AC112229.1, NIPSNAP3A, CTSL, EIF2B4, FAM13B, NXPE3, TMEM147, BORCS6, TACSTD2, TKT, POR, KIF3A

Down-regulated or lower (250):
NRARP, MPHOSPH9, IGSF8, PTP4A1, UBE2T, SORL1, ASMTL, GRTP1, METRNL, CCDC85B, ANO2, ALDH6A1, ECHDC3, PRELID3B, BCL3, JAK3, HMG20B, TNFAIP2, ID1, LTBP4, CES3, CGA, GRK6, DERL3, REEP6,
COL4A6, TSPAN31, KIFC2, CITED4, AL109923.1, MCF2L, PDK4, EFNA3, EML2, FOSB, KDM6B, MAPK4, MAMDC2, LMCD1, ATF7IP, TYMP, SYNGR3, DNPEP, GINS2, FOS, LRRC3, EGR1, SEMA6B, OGA, NAA80,
MYADM, KLHL13, IL1RAP, H1-0, PEX11B, GPC1, CA9, MNMIP1, METRN, RP11-298I3.5, MRPL41, TMEM87B, ACBD4, SP4, BCKDHA, ALDH1A3, TEDC2, PNPLA2, RUMY2, DUSP9, EHD4, LTBP3, MFSD12, OGT, TK1,
MMP17, LOXL2, PLEKHG1, TCIM, C4A, ADNP2, FGFR3, FGFRL1, TMEM200B, GARNL3, NKD2, POU2F1, ADAMTS8, CTSB, HES4, AKNA, ZNF831, RGS2, DUSP1, HLX, CASP9, ZFR, MELTF, SNTA1, PDZD4,
TM4SF1, IRF7, CHPF, ASNS, FIBCD1, DHRS11, GADD45B, TDRKH, CD83, CSNK1E, ACTMAP, GINS4, CTSZ, HSD17B8, F10, PODXL2, YBX2, CUL4A, C1QL1, SOCS3, IBA57, ERRFI1, RFLNB, RYR2, BMP8B,
CORO7, PLEK2, XPR1, H3-3B, SGK1, NRGN, PBXIP1, SLC2A8, GABBR1, PLXNB3, DKK1, PKD1, KLF9, PHF10, CNTRL, ETV4, AKAP12, SLC5A5, GLB1L2, TEAD1, RNF150, RECQL, PFKL, TESK2, SCNN1A,
COXFA4L2, GPRC5A, CAPS, ADAMTS1, SLC39A4, ISOC2, AC255361.1, HLA-F, CSPG5, RP11-293I14.2, CREG1, MAFK, SLC25A29, SAMD11, RCN3, BMP2, KRT80, MT2A, KIF21B, TUSC3, CCN5, SLC16A6, ABHD14B, WNT10B, SYT12,
RRAS, MICAL2, HMGCS1, HAUS7, C14orf180, BBLN, RBCK1, DUSP7, SEMA3B, SGPL1, CRABP2, ZDHHC23, STARD9, ZFTA, GGCT, INAFM1, EIF3CL, DUSP5, NUDT8, CTNNAL1, KRT7, STRIP2, KCNK15, EGFL7, MCM7,
ID3, MPND, NAGA, PCID2, NR4A1, INHBB, C4BPB, PLAT, TSHZ2, CTC-295J13.3, AC009133.22, CTH, CCDC14, TINAGL1, PRSS36, IDH2, CCN1, SLC6A19, FOSL1, COL18A1, GPCPD1, PLCL2, MUC5B, F11R, C11orf68,
PAPLN, LENG8, H1-10, PAQR4, RAD54L, NPTX1, GIPC3, OXR1, FJX1, CUTA, LCN15, GZMM, IER3, CBS, AP3M2, DUSP23, MATCAP1, PAPPA2, CREG2, MPP7, EVL, IL17RB, PCK1, RNF223, ITGB2

Gene list: O-Glcnac-Regulated Performing O-Glcnac Level GSE131067 2
Study: GSE131067
